Organism: Homo sapiens
Source: Enrichr library LINCS L1000 Chem Pert Consensus Sigs
Set type: genes differentially expressed after treatment with a drug or compound
Resource: https://maayanlab.cloud/sigcom-lincs/#/Download

Up-regulated or higher (244):
AASDHPPT, ABAT, ABCC5, ACAT1, ACAT2, ACTA2, ACTR2, ADAMTS1, ADD3, ADGRE5, AGPAT5, ALDOA, ANGPT1, ANKRD49, ANP32B, ANPEP, APOBEC3B, APOLD1, ARG2, ARHGAP1, ARHGAP15, ARHGAP32, ARPC1B, ASPN, ATP1B3,
B4GALT6, BAG2, BGN, BMP7, C1GALT1C1, CA4, CALD1, CCDC86, CCN3, CCNB2, CCNE2, CD93, CD96, CDC42, CDCA4, CEMIP, CETN2, CHEK1, CHMP4A, CHMP6, CHMP7, CLCA4, COL11A1, COL15A1, COL9A3,
COQ8A, COX17, CRIP1, CRLF3, CSGALNACT1, CTSZ, CUX1, CYB5B, CYP51A1, DCPS, DDX21, DENND1A, DES, DHCR24, DHCR7, DKK1, DLGAP5, DNAJB6, DNASE1L1, DPEP2, DPP3, ELK3, ELMO1, EPCAM, EXOSC4,
FADS1, FAM117A, FANCI, FAP, FAR2, FBN2, FEN1, FERMT1, FGFR3, FGFR4, FNBP1, FXYD5, G3BP1, GGH, GNG11, GOLGA8A, GPA33, GPR161, GPRC5A, GTPBP8, GUCY1A1, GYG1, HAT1, HHEX, HMGB3,
HMGCS1, HSD17B12, IARS2, IGFBP3, IL1RAP, IL27RA, INHBA, INPP5A, INSIG1, INSR, ISYNA1, ITGA6, ITGBL1, JAG1, KCNK3, KIF1A, KLF2, KLF7, KLHL9, KMT2A, KPNB1, L1CAM, LEPROT, LGALS1, LGR5,
LRRFIP1, LTB, LXN, MAGEA1, MAGEA10, MAGEA12, MAGEA3, MAGEA4, MAGEA6, MAL, MBNL1, MCAM, MCOLN1, MDFIC, MGP, MMP12, MMP3, MRE11, MS4A12, MSMO1, MXI1, NAA40, NETO2, NR4A2, NT5E,
OAT, PACSIN3, PAK2, PBK, PCOLCE, PCP4, PDGFRL, PFDN4, PIGB, PIGZ, PLA2G2A, PLOD2, POGLUT2, POLR2I, POU4F1, PPBP, PPM1H, PRKACB, PRKCA, PRPF19, PRPF4, PTRH2, PVALB, RAB11A, RASA4,
RGS10, RGS5, RNF144A, ROCK2, RPL26L1, RRS1, RTN3, SAC3D1, SC5D, SCD5, SDC2, SEC23A, SELENOF, SH3TC1, SHQ1, SINHCAF, SKP2, SLC26A2, SLC27A2, SLC35F2, SLC46A3, SLC7A6, SLC9D1, SLCO3A1, SMS,
SMYD2, SNX6, SPATA2L, SPINT2, SPOP, SRPRB, ST3GAL1, ST7, STC1, SULF1, TAGLN, TATDN2, TBL1X, TCTA, TES, TGFB1I1, TGFBR2, TGFBR3, TGIF2, THBS1, TIMP3, TMEM123, TMEM223, TMEM43, TMOD1,
TNS1, TPD52L2, TPM2, TPTE, TRMT112, TSPYL5, TUBB6, TWIST1, TWSG1, TYRP1, USP48, UXS1, VCL, VIM, VPS35, WBP1L, XPOT, ZBTB18, ZNF586

Down-regulated or lower (248):
AADAC, ABCA1, ABCA8, ABCF1, ABCG1, ACSS3, ADGRG2, ADM, AGR2, AK4, AKAP7, AKR1B10, AKR1C1, AKR1C2, ALDH2, AMIGO2, ANK2, ANOS1, APOD, ARID4B, ATF3, ATF4, ATXN1, AUTS2, AZGP1,
BAALC, BLNK, BLVRB, BMP2, BTG2, C4BPA, C6, CA2, CBLB, CCK, CCL2, CCL4, CCNL1, CD36, CD44, CFI, CH25H, CHAC1, CHI3L1, CHL1, CHRDL1, CITED2, CLEC2B, COG2, COL21A1,
CRYBG1, CST7, CSTA, CTNND1, CTSE, CTSH, CWC25, CX3CR1, CXCL10, CXCL9, CYBB, CYP3A5, CYTL1, DCLK1, DDIT3, DKK3, DLX5, DNAJA3, DNALI1, DOCK4, DPYSL3, ECM2, EDNRB, EFNB3, EGR1,
EGR2, EGR3, EIF1AY, EIF2AK3, EIF3F, EIF5, ENC1, FABP5, FAM3C, FBXO11, FLG, FMOD, FUT9, GABBR1, GABRP, GADD45B, GATM, GBP1, GJA1, GLRB, GPM6A, GPNMB, GPX1, GPX3, GRAMD1C,
GSTA1, GSTA4, GSTT1, HAUS4, HLA-C, HMOX1, HNMT, HOPX, HPGD, HSD11B1, HSPA6, HSPB8, IER5, IFI16, IFI27, IFI44L, IFRD1, IKZF1, IL17RA, IL1RN, IL20RA, IL33, IRF1, IRF8, IRS1,
ITM2A, IVNS1ABP, JCHAIN, KDELR1, KDM5D, KLF10, KLF4, KLRK1, KMO, KRT1, KRT10, KRT2, LAP3, LCK, LDB2, LIF, LRIG1, LSP1, LY96, LYPD1, MAFB, MAGED1, MAOB, MBNL2, MCL1,
MLPH, MREG, MSX1, MT1E, MT1H, MT1M, MTMR11, MYLIP, MYOF, MZB1, NAMPT, NFATC3, NPIPB3, NSA2, NSG1, NUP58, OASL, OLFML3, OSBPL1A, PAK1, PBX1, PCDH8, PCSK5, PDGFRA, PDZK1IP1,
PECR, PFKFB3, PGC, PHF11, PLAAT3, PLAAT4, PNMA2, POU2AF1, PPP1R15A, PRKAB1, PRKCB, PROM1, PSMB8, PSMB9, PTCH1, PTPRZ1, RAB11FIP1, RAPGEF2, RARRES2, RGCC, RGS20, RHOH, RNF167, RPS4Y1, S100A8,
SALL1, SCGB1A1, SCGB2A2, SCNN1A, SEMA3A, SERPINA1, SERPINB9, SFTPA2, SFTPB, SFTPC, SLC1A1, SLC1A3, SMAD7, SPARCL1, SST, STX1A, SULT1C2, SYBU, TAF9, TAGLN2, TFF3, TFPI2, TIPARP, TLE4, TM4SF4,
TMC5, TMEM176A, TMEM176B, TMEM259, TNFSF10, TOMM20, TOX3, TRAFD1, TRAPPC13, TRIB2, TRIP6, TSC22D1, TSPAN8, TUBB2A, TXNIP, UBR7, VAT1, VEGFD, VLDLR, VNN1, WEE1, WLS, ZFP36L1

Set: Auraptene
